Set: CRCGN012_HEPG2_24H:A23
Species: Homo sapiens
Database: Harmonizome dataset Carcinogenome Chemical Perturbation Carcinogenicity Signatures
Description: p-anisidine.hcl 2.46 um perturbation at 24 h in HEPG2 (Carcinogenome)
Set type: small molecule perturbation
Association: gene-small molecule perturbation associations by differential expression of gene following small molecule perturbation
Measurement: gene expression by L1000 assay

Increased expression (26):
- CSK (C-terminal Src kinase)
- RPL39L (ribosomal protein L39 like)
- MLLT11 (MLLT11 transcription factor 7 cofactor)
- NR1H2 (nuclear receptor subfamily 1 group H member 2)
- STK10 (serine/threonine kinase 10)
- CBR3 (carbonyl reductase 3)
- RPP38 (ribonuclease P/MRP subunit p38)
- VAV3 (vav guanine nucleotide exchange factor 3)
- TAC4 (tachykinin precursor 4)
- P4HTM (prolyl 4-hydroxylase, transmembrane)
- LYN (LYN proto-oncogene, Src family tyrosine kinase)
- ST3GAL5 (ST3 beta-galactoside alpha-2,3-sialyltransferase 5)
- HDGFL3 (HDGF like 3)
- E2F2 (E2F transcription factor 2)
- CCNF (cyclin F)
- LCN2 (lipocalin 2)
- KDM5A (lysine demethylase 5A)
- PLSCR1 (phospholipid scramblase 1)
- MYLK (myosin light chain kinase)
- NOSIP (nitric oxide synthase interacting protein)
- SMARCD2 (SWI/SNF related BAF chromatin remodeling complex subunit D2)
- CNPY3 (canopy FGF signaling regulator 3)
- LPAR2 (lysophosphatidic acid receptor 2)
- MAPKAPK5 (MAPK activated protein kinase 5)
- DIPK1A (divergent protein kinase domain 1A)
- SUV39H1 (SUV39H1 histone lysine methyltransferase)

Decreased expression (21):
- ADI1 (acireductone dioxygenase 1)
- ITGAE (integrin subunit alpha E)
- CCNB2 (cyclin B2)
- PCNA (proliferating cell nuclear antigen)
- MAP7 (microtubule associated protein 7)
- LDHD (lactate dehydrogenase D)
- FBXL12 (F-box and leucine rich repeat protein 12)
- SLC7A5 (solute carrier family 7 member 5)
- ISOC1 (isochorismatase domain containing 1)
- HERPUD1 (homocysteine inducible ER protein with ubiquitin like domain 1)
- DNM1L (dynamin 1L)
- TRIB3 (tribbles pseudokinase 3)
- MRPS2 (mitochondrial ribosomal protein S2)
- SLC35F2 (solute carrier family 35 member F2)
- GNAS (GNAS complex locus)
- P2RX5 (purinergic receptor P2X 5)
- SLC10A2 (solute carrier family 10 member 2)
- GNA11 (G protein subunit alpha 11)
- RAI14 (retinoic acid induced 14)
- SCYL2 (SCY1 like pseudokinase 2)
- ITGA2B (integrin subunit alpha 2b)
